Set: S-Adenosyl-L-methionine (disulfate tosylate)_HOP62
Species: Homo sapiens
Database: Harmonizome dataset Tahoe Therapeutics Tahoe 100M Perturbation Atlas
Description: S-Adenosyl-L-methionine (disulfate tosylate) perturbation in HOP62 cell line (Tahoe Therapeutics)
Set type: drug perturbation
Association: gene-drug perturbation associations by differential expression of gene following drug perturbation
Measurement: gene expression by RNA-seq

Increased expression (100):
- KCNMA1 (potassium calcium-activated channel subfamily M alpha 1)
- COL5A1 (collagen type V alpha 1 chain)
- TRIO (trio Rho guanine nucleotide exchange factor)
- PLEC (plectin)
- EXT1 (exostosin glycosyltransferase 1)
- NAV1 (neuron navigator 1)
- TPT1 (tumor protein, translationally-controlled 1)
- PLOD2 (procollagen-lysine,2-oxoglutarate 5-dioxygenase 2)
- HSP90AA1 (heat shock protein 90 alpha family class A member 1)
- COL7A1 (collagen type VII alpha 1 chain)
- AHNAK (AHNAK nucleoprotein)
- SEPTIN9 (septin 9)
- SIPA1L1 (signal induced proliferation associated 1 like 1)
- AGAP1 (ArfGAP with GTPase domain, ankyrin repeat and PH domain 1)
- MPRIP (myosin phosphatase Rho interacting protein)
- PFKFB4 (6-phosphofructo-2-kinase/fructose-2,6-biphosphatase 4)
- BICD1 (BICD cargo adaptor 1)
- HNRNPA2B1 (heterogeneous nuclear ribonucleoprotein A2/B1)
- COL6A3 (collagen type VI alpha 3 chain)
- INTS6 (integrator complex subunit 6)
- VCL (vinculin)
- EEF1A1 (eukaryotic translation elongation factor 1 alpha 1)
- FLNA (filamin A)
- TNS1 (tensin 1)
- HNRNPH1 (heterogeneous nuclear ribonucleoprotein H1)
- RPLP1 (ribosomal protein lateral stalk subunit P1)
- PTPRM (protein tyrosine phosphatase receptor type M)
- CAVIN1 (caveolae associated protein 1)
- MYH9 (myosin heavy chain 9)
- GNB1 (G protein subunit beta 1)
- NAV2 (neuron navigator 2)
- COL6A2 (collagen type VI alpha 2 chain)
- RPL35A (ribosomal protein L35a)
- SQSTM1 (sequestosome 1)
- RPL37A (ribosomal protein L37a)
- IL11 (interleukin 11)
- ACTG1 (actin gamma 1)
- GBE1 (1,4-alpha-glucan branching enzyme 1)
- RPS8 (ribosomal protein S8)
- WWOX (WW domain containing oxidoreductase)
- ACTN4 (actinin alpha 4)
- HMGA2 (high mobility group AT-hook 2)
- MT1E (metallothionein 1E)
- CRIM1 (cysteine rich transmembrane BMP regulator 1)
- RABGEF1 (RAB guanine nucleotide exchange factor 1)
- LRRC23 (leucine rich repeat containing 23)
- ZSWIM6 (zinc finger SWIM-type containing 6)
- ZBTB38 (zinc finger and BTB domain containing 38)
- RPL23 (ribosomal protein L23)
- SPSB1 (splA/ryanodine receptor domain and SOCS box containing 1)
- HIVEP2 (HIVEP zinc finger 2)
- HSP90B1 (heat shock protein 90 beta family member 1)
- BACE2 (beta-secretase 2)
- RPL31 (ribosomal protein L31)
- NALF1 (NALCN channel auxiliary factor 1)
- AEBP2 (AE binding protein 2)
- GFPT2 (glutamine--fructose-6-phosphate transaminase 2)
- LRMDA (leucine rich melanocyte differentiation associated)
- ABTB2 (ankyrin repeat and BTB domain containing 2)
- SHISA5 (shisa family member 5)
- MLPH (melanophilin)
- SPTAN1 (spectrin alpha, non-erythrocytic 1)
- SIPA1L3 (signal induced proliferation associated 1 like 3)
- RCOR1 (REST corepressor 1)
- FRMD4A (FERM domain containing 4A)
- PRKCA (protein kinase C alpha)
- AFF3 (ALF transcription elongation factor 3)
- ACTN1 (actinin alpha 1)
- GPC5 (glypican 5)
- SKI (SKI proto-oncogene)
- RASA3 (RAS p21 protein activator 3)
- RPS27A (ribosomal protein S27a)
- RPL38 (ribosomal protein L38)
- LAMB3 (laminin subunit beta 3)
- RPS6 (ribosomal protein S6)
- RPS24 (ribosomal protein S24)
- RFX8 (regulatory factor X8)
- HSPA8 (heat shock protein family A (Hsp70) member 8)
- FUS (FUS DNA/RNA binding protein)
- ASPH (aspartate beta-hydroxylase)
- RPS16 (ribosomal protein S16)
- HDAC4 (histone deacetylase 4)
- SLC4A7 (solute carrier family 4 member 7)
- BAIAP2 (BAR/IMD domain containing adaptor protein 2)
- SLC9A1 (solute carrier family 9 member A1)
- HLA-B (major histocompatibility complex, class I, B)
- RALY (RALY heterogeneous nuclear ribonucleoprotein)
- CAPRIN2 (caprin family member 2)
- FAT1 (FAT atypical cadherin 1)
- PPP1R15A (protein phosphatase 1 regulatory subunit 15A)
- SLC16A3 (solute carrier family 16 member 3)
- VAV2 (vav guanine nucleotide exchange factor 2)
- RPL9 (ribosomal protein L9)
- PMEPA1 (prostate transmembrane protein, androgen induced 1)
- PRKDC (protein kinase, DNA-activated, catalytic subunit)
- CCDC138 (coiled-coil domain containing 138)
- SLC25A51 (solute carrier family 25 member 51)
- ARHGAP22 (Rho GTPase activating protein 22)
- EGFR (epidermal growth factor receptor)
- DOCK5 (dedicator of cytokinesis 5)

Decreased expression (100):
SERPINE1, FN1, GAPDH, VIM, NDRG1, IGF2, P4HA1, SPARC, UACA, PABPC1, FNDC3B, ELL2, LOX, FAM13A, CDCP1, TMSB10, IGFBP3, BCAT1, STC1, NGLY1, TENM2, CD109, RNF24, SBF2, SETD5,
RBPJ, COL6A1, PGK1, TOP2A, ANKRD28, CXCL8, SPAG9, RTN4, APBB2, UBA6, CALM1, ERO1A, CD44, TXNIP, PTPN12, GLIS3, ITGA2, HSP90AB1, ZNF292, USP3, KMT2E, GOLGA4, PDE10A, ZNF148, RAI14,
TIMP1, PHLDA1, TMEM165, KLF7, RNMT, PTMA, ITGB1, TGFBI, BASP1, NAMPT, ANKRD12, IL1B, ENO1, WDR45B, CENPF, TANC2, RICTOR, SEC24A, AKT3, LCORL, ADAM9, BIRC6, CLEC1B, COPA, ZMYND8,
KMT2C, MRPS6, SRP54, NR3C1, RB1CC1, P4HB, RNF145, MIS18BP1, NPEPPS, LDHA, LMAN1, TAGLN2, PFN1, INSIG2, NF1, WASF2, IGFBP4, IGF2BP2, ATP13A3, AFF4, NUCKS1, MAP3K2, GLG1, PDIA6, SYAP1
